# AB-31-VZ28_10uM

Organism: Homo sapiens
Source: Harmonizome dataset NIBR DRUG-seq U2OS MoA Box Gene Expression Profiles
Set type: drug perturbation
Association: gene-drug perturbation associations by differential expression of gene following drug perturbation
Measurement: gene expression by RNA-seq

Dose=10uM, Trifluoperazine, Dopamine D2 Antagonists;Nav1.4 (SkM1) Sodium Channel Blockers;Nav1.7 ( PN1/hNE-Na) Sodium Channel Blockers targeting DRD2, S100A4, SCN4A, SCN9A (Novartis, 5566)

Increased expression (119):
RPL18A, MT2A, C19orf33, RPLP1, SERF2, ATP6V0B, TIMM8B, SELENOM, RPS5, FAU, RPL37, RPL28, C12orf57, KISS1, GUK1, RPS27, SSR4, LAMTOR4, RPL13A, MZT2B, GPX4, APRT, MRPL13, CD63, CRYAB,
COX6B1, FDPS, NNMT, RPS18, HDAC5, TIMP1, DPM3, RPL31, UQCR11, MZT2A, RPL18, AP1M2, FKBP2, SAA2, PTPMT1, CST3, RPS15, ITGB5, ZNHIT1, COX8A, RPS21, PFDN5, GSTP1, GABARAP, ID3,
RPL36, MFAP2, ROMO1, RPS16, DHCR7, MVD, MYL2, RPS3, TNNI3, RPS9, RPL15, GPX1, ERG28, UXT, IFITM3, BLOC1S1, RPL35, NOP53, RPL19, RHOC, LAGE3, COX6A1, RPLP2, ERGIC3, TMEM256,
NPC2, SCD, PDXK, RNF181, COX5B, TMSB10, UBA52, RPS10, RPS28, SH2D4B, ELOB, RPL37A, SNRPD2, NDUFB11, TNFRSF12A, RPS11, RPS15A, FDFT1, RPL38, SH3D19, HMGA1, SCG5, MFGE8, ANAPC16, ARPC1B,
PMEPA1, NDUFA11, MFAP5, GET3, UBC, CLIC5, COX4I1, ETHE1, ITM2C, IL18, EEF1D, QPRT, FAAP20, PPP1R14B, FSTL3, FES, ALKBH7, NDUFS7, SLC17A5

Decreased expression (73):
- KRT75 (keratin 75)
- PTMA (prothymosin alpha)
- COTL1 (coactosin like F-actin binding protein 1)
- PRKRA (protein activator of interferon induced protein kinase EIF2AK2)
- RAN (RAN, member RAS oncogene family)
- HNRNPD (heterogeneous nuclear ribonucleoprotein D)
- MTHFD2 (methylenetetrahydrofolate dehydrogenase (NADP+ dependent) 2, methenyltetrahydrofolate cyclohydrolase)
- TPM1 (tropomyosin 1)
- SLC25A21 (solute carrier family 25 member 21)
- HSP90AB1 (heat shock protein 90 alpha family class B member 1)
- CRABP2 (cellular retinoic acid binding protein 2)
- VRK2 (VRK serine/threonine kinase 2)
- CALB2 (calbindin 2)
- HNRNPA2B1 (heterogeneous nuclear ribonucleoprotein A2/B1)
- RRM2 (ribonucleotide reductase regulatory subunit M2)
- HNRNPAB (heterogeneous nuclear ribonucleoprotein A/B)
- SFPQ (splicing factor proline and glutamine rich)
- DNAJA2 (DnaJ heat shock protein family (Hsp40) member A2)
- PITHD1 (PITH domain containing 1)
- NDN (necdin, MAGE family member)
- JPT1 (Jupiter microtubule associated homolog 1)
- CDK5RAP1 (CDK5RAP1 mitochondrial tRNA methylthiotransferase)
- SNX5 (sorting nexin 5)
- EEF1E1 (eukaryotic translation elongation factor 1 epsilon 1)
- ZMPSTE24 (zinc metallopeptidase STE24)
- PRDX3 (peroxiredoxin 3)
- MAGEA3 (MAGE family member A3)
- IFT57 (intraflagellar transport 57)
- MAGEA4 (MAGE family member A4)
- CPA4 (carboxypeptidase A4)
- PRPF19 (pre-mRNA processing factor 19)
- HNRNPC (heterogeneous nuclear ribonucleoprotein C)
- TRIP13 (thyroid hormone receptor interactor 13)
- NOLC1 (nucleolar and coiled-body phosphoprotein 1)
- SLBP (stem-loop histone mRNA binding protein)
- ELAVL1 (ELAV like RNA binding protein 1)
- SPPL2A (signal peptide peptidase like 2A)
- RBM39 (RNA binding motif protein 39)
- TFDP1 (transcription factor Dp-1)
- PRKCSH (PRKCSH beta subunit of glucosidase II)
- HNRNPF (heterogeneous nuclear ribonucleoprotein F)
- POTEF (POTE ankyrin domain family member F)
- SSRP1 (structure specific recognition protein 1)
- RANBP1 (RAN binding protein 1)
- PDLIM1 (PDZ and LIM domain 1)
- MCM3 (minichromosome maintenance complex component 3)
- DHRS2 (dehydrogenase/reductase 2)
- WDR26 (WD repeat domain 26)
- CYCS (cytochrome c, somatic)
- VPS26A (VPS26 retromer complex component A)
- DCBLD2 (discoidin, CUB and LCCL domain containing 2)
- METAP2 (methionyl aminopeptidase 2)
- DNAJC5 (DnaJ heat shock protein family (Hsp40) member C5)
- BCLAF1 (BCL2 associated transcription factor 1)
- RUVBL1 (RuvB like AAA ATPase 1)
- CCND2 (cyclin D2)
- TUBB2A (tubulin beta 2A class IIa)
- BAG2 (BAG cochaperone 2)
- TAGLN (transgelin)
- FKBP4 (FKBP prolyl isomerase 4)
- PRPF4 (pre-mRNA splicing tri-snRNP complex factor PRPF4)
- PYGB (glycogen phosphorylase B)
- MPHOSPH6 (M-phase phosphoprotein 6)
- CA12 (carbonic anhydrase 12)
- FOXO6 (forkhead box O6)
- TRIM16 (tripartite motif containing 16)
- MRPL20 (mitochondrial ribosomal protein L20)
- MED10 (mediator complex subunit 10)
- CCT6A (chaperonin containing TCP1 subunit 6A)
- ACTG1 (actin gamma 1)
- NDUFAF8 (NADH:ubiquinone oxidoreductase complex assembly factor 8)
- ERH (ERH mRNA splicing and mitosis factor)
- PSMA1 (proteasome 20S subunit alpha 1)

Link: https://pubchem.ncbi.nlm.nih.gov/compound/5566
